# BRD-K98704738

Organism: Homo sapiens
Source: Harmonizome dataset LINCS L1000 CMAP Chemical Perturbation Consensus Signatures
Set type: small molecule perturbation
Association: gene-small molecule associations by differential expression of gene following small molecule perturbation
Measurement: gene expression by L1000 assay

Increased expression (242):
MN1, LINC00588, LGALS3, TMSB10, DDX4, BRDT, EPB42, ANKRD7, SLC25A31, RBM38, SLC38A1, TSBP1, MXRA7, FOXI1, UBQLN3, IL13RA2, RPIA, PIN1P1, BTBD18, GID4, SHCBP1L, CYLC2, ATP6V0A4, TEX14, LRP2BP,
IFNW1, ITGA9, ACTL7B, POPDC2, CLOCK, POLG2, TMPRSS2, BRINP3, PAQR3, NKX3-1, G3BP1, SYTL2, SULT1C2, DAZL, ZNF410, FZD3, ARHGAP4, SEPHS2, CEMIP, RHBDD3, EXPH5, KDM4D, TDRKH, IFNA5, AHSP,
ADARB1, PPP1R3C, NPTX2, CA10, PPP1CC, GOLPH3, ADAM2, MED4, PPP2R3B, SLC25A4, RBCK1, EIF2AK3, ALK, ARHGAP28, TRAPPC8, FOXJ3, MAP3K3, MICALL2, CDIPT, SOX30, PPP6C, TRAPPC2, SPATA6, KLHL36, CALCOCO2,
EEF1A1, TSSK1B, ZC2HC1C, GAPDHS, CDS1, HERC4, ZDHHC3, ATG2B, MKRN1, GALR1, NPVF, PVT1, H2AJ, COLGALT1, SPI1, FCGR1A, RNF216, PGK1, ATP6V0B, CCNJ, PSME4, EIF1AX, PNPLA4, SAR1A, VASH2,
EPHA7, ZNF468, FECH, PLSCR2, FOLR3, CCIN, HOMER1, XPO4, ATP6AP2, CBLB, LDHAL6B, PRKACG, PIWIL1, BPGM, ARL8B, PRPS1L1, UPP1, ASCC2, ZNF606, RNF17, OPLAH, PLCB1, PIGA, SLC9A2, PPFIBP1,
ALAS2, ACSL6, PLA2G5, CHD1, ECM1, XPO1, OR1A2, TMEM74B, TNFRSF10B, DCAF4, KAZN, PRM1, CALHM2, CCNB1IP1, FAM169A, GABARAPL1, ATOSB, BRD9, ZNF112, BTG4, ACTL8, EPB41L2, TAX1BP1, ZNF613, GPATCH2L,
CCDC70, COL21A1, FGF12, TBX4, ARIH2, S1PR5, SLC7A5, ADIPOR1, SKI, GAN, SC5D, ZBTB6, IL3, ADAMTS3, EPYC, ELAC2, NPY2R, EOGT, GAPVD1, MARCHF6, P3H4, DDRGK1, PRPS2, SRD5A3, WDR25,
ARL15, TRPM8, DMRT1, PIK3R1, PTHLH, HSD17B2, NOL3, KLRF1, MAGEB2, COL16A1, CEP55, ZMPSTE24, OSR2, PANK3, PGK2, IZUMO4, KLHL25, WASL, WWP1, SORL1, FNDC8, ZDHHC8BP, GNPTAB, ACSL3, TSPAN5,
PDZRN4, TULP2, OR7A17, SPAG1, CRY1, PPARGC1A, TMEM51, TNFSF9, IL9, SETMAR, ITGAV, CCN5, RBMXL2, DLX4, RUFY2, EIF2AK2, TBPL1, MROH7, APLP2, IQSEC1, KRTAP9-9, MAF, BEST1, INTS6, PARD6B,
ZNF81, HMOX1, KCNMA1, ZNF440, SORBS1, NRAP, AREL1, LAMP2, NSUN7, PLEKHS1, XK, SNTA1, DNASE1, MIOS, CADM4, PRSS50, PHKA2

Decreased expression (300):
UBE2J1, CFL1, RPL27A, EYA3, RALB, SLC8A2, CPA3, ITFG1, GDF5, DYNC1I2, QDPR, IDO1, ENOSF1, LUZP2, PDCD5, PSME3IP1, DIDO1, MRPS18B, DNASE1L3, MSRA, ALPL, TCERG1, GPR52, FEZ2, PSMB6,
RPS10, MRPL11, FCAR, MAPK14, ACKR2, HOXB3, FAIM, PFN1, SIRAL2, ACOT13, SIK2, TAF6L, RPS23, JPT2, APOL1, TADA2A, ANAPC13, EXOC2, RSL1D1, PLPBP, NIPAL2, DIPK2B, OR7A5, KYAT3, GTF2H1,
EIF3J, CEP41, PRPF38B, PSMD8, UBAP2L, SYT2, WASHC5, PRMT2, DRD5, KRT10, GIMAP5, MS4A2, CFAP74, PRB1, SIRT6, CCNP, IL16, OR52A1, ARL3, NHEJ1, TBCE, PSMA7, CDIP1, TBCB, PEF1,
ZNF512B, EIF3K, SNRNP40, GLMN, NEUROD6, SH3GLB1, DUSP1, TYRO3, ARHGAP15, CYTIP, UBE2I, NDN, SFTPC, CPN1, GFRA4, VPS52, FOLR2, AGK, RFX3, TPRKB, DGCR11, CA14, CSDE1, RACK1, BEND5,
CLEC4A, CYB561, RAB11FIP3, WHR1, ATF6, SERPINB10, ID1, FAM32A, ADRB3, CAVIN2, DYSF, FLOT1, ZKSCAN3, GNAQ, GIGYF2, SPG21, FADD, BEX1, PLA2G2D, COPS6, HAUS5, KHDRBS2, APIP, PLTP, SIGLEC5,
PPP1R11, HLA-DOB, MMP12, MXRA8, TUBA4B, STARD8, ALX1, YWHAH, MRPS34, PSMB3, CNPY2, PUM1, ARHGEF15, C1QBP, PSMD7, HOXB5, CAND1, COPS2, ELOB, TUB, IHH, LRRC61, EIPR1, CDC42BPB, RAB32,
CPEB1, TRMO, PGGT1B, SELENOW, CASR, TXNDC15, CD40, GNS, GP1BA, SPAG7, OR5I1, ZC3H7B, ATP2C1, TCTN2, IRAK3, DPF3, LILRA3, LRRN2, CCR2, BAZ1B, IFT38, PFDN1, IL15RA, CXCR6, PTPN12,
PKLR, KCTD20, P2RY14, DEFB4A, PDE3A, CAPRIN1, NETO2, IFNA7, NDUFS3, MADCAM1, MYO7A, CTNNA3, LXN, MAIP1, TFG, CCR5, TTC1, PGLYRP4, PRMT5, ZIM2, GBP1, SLC12A3, TAS2R14, PLSCR4, USH1C,
BCL2L10, NOTCH4, ABLIM3, RARS1, MSL1, OSTF1, CD1A, MAN1A2, DHX38, TRMT13, HOXA4, RASA4, YIPF5, COX10, ALDH18A1, SLAMF8, PCDHA5, RTL8C, KCNA4, ARHGAP24, ASPH, RRH, ORC3, INA, DHDDS,
SNU13, TDP2, NDUFS4, ATP5MC2, BTN2A2, TAPT1, SLC28A1, KCNJ2, LRRC8D, NEU3, SORD, SMARCE1, RAB3B, MAP2K6, TMPRSS5, ZFPL1, MEFV, RIPOR2, OR1D2, ELAVL2, SYDE1, PLCB2, SECTM1, RBMS1, BTN3A2,
RAB3IL1, RASA3, MRPS22, RPL3, ATP5MC3, TMEM176A, C10orf95, BATF, SLC25A24, SLC66A1, CHRNA2, TRPM6, PPA2, FAM50B, IQSEC3, AAMP, CAPN7, HES1, ACVR2B-AS1, MNDA, CD80, CYFIP1, DNAJC7, MSRB2, ZNF672,
MSRB1, STOML2, ZNF804A, GEMIN7, FTSJ1, CCL19, ERAP2, UMPS, PTPRO, SEM1, SHBG, PLCL1, ZNF835, HOXB6, CCL13, INPP1, HTN1, PAQR6, TOMM22, MCM2, SPHK2, KCNS1, SRRM1, OR2C1, RTF2
